Organism: Homo sapiens
Source: Enrichr library LINCS L1000 Chem Pert
Set type: genes differentially expressed after treatment with a drug or compound
Resource: https://clue.io/

Up-regulated or higher (159):
ABHD6, ACD, ADAMTS8, ADRA1A, ALDH7A1, AMELY, ANAPC5, ANKRD12, ARHGAP28, ARID4B, BRD3OS, CCDC86, CCND2, CCNE2, CD4, CD40, CDC14A, CDH3, CNOT3, COPS7B, CTRB2, DCAF11, DIMT1, DTNA, DTX2,
EHD2, FAM234B, FBLN2, FSD1, GABPB1, GAPDH, GPATCH8, HACL2, HAVCR1, HMGA2, HNRNPA3, HSPG2, HTR5A, HUNK, HUS1, ID4, IDH3B, IER3IP1, IFI44L, IFT81, IGF1R, IGFALS, IGHM, IGHMBP2, IGKC,
IL16, IL22RA1, IL5RA, IMPDH1, INO80B, INTS9, IPO9, IRF5, ITGA2B, ITGA4, ITGB1BP1, ITIH4, ITPR1, JAG2, JPT2, JUN, KAT8, KBTBD11, KBTBD2, KCNA3, KCND3, KDM4A, KDM5B, KIF17, KIF22,
KLHL20, KNG1, KRIT1, KRT31, LAMP2, LILRB3, LIMCH1, LPCAT4, LRPAP1, LSM14A, MARS1, MEIS3P1, MPP3, MRM1, MYCBP2, NBR1, NCR1, NFIB, NOS2, NPAS2, NPEPL1, NPHP4, NPRL3, NPTN, NRIP3,
NRXN2, OSBPL7, P2RY2, PATJ, PCBD1, PDPK1, PGAM1, PGGT1B, PHKA1, PIGF, PKLR, PLXNB2, POLR2I, PPFIBP2, PPIA, PPP1CA, PRKX, PRPF18, PSG1, PTMA, PTPN21, PTPN22, PYGL, QKI, REEP4,
RELB, RPA1, RPA2, RREB1, RTN3, SEC63, SHTN1, SMC3, SOS2, SYNRG, TAF6, TALDO1, TANC2, TAPBPL, TAX1BP1, TBC1D1, TBX10, TCEAL4, TCF12, TGFB1, TIMP3, TM4SF1, TM6SF1, TMPRSS3, TOMM34,
UCP3, VIPAS39, WNT7A, WSB1, WSB2, XK, YME1L1, YRDC, ZNF10

Down-regulated or lower (92):
FXYD5, IL13RA1, HIKESHI, BABAM2, BTC, DNAJC4, APOC4, HADHB, CHD3, ABCC3, NTRK2, CHI3L1, ZNF287, GDI2, PTGS1, PRB1, ARHGAP25, ASGR2, EIF1AX, EHD1, DEPDC5, ADGRB3, B3GALT1, CNTNAP1, SGF29,
TBP, GPAA1, ACSBG1, ABCF3, AMZ2, ATP6V0A2, GABRA4, CACNB1, ADAMTS9, DHRS2, PVRIG, AP3S2, CEP83, C6orf62, AMT, CASP10, BAHD1, KAZALD1, PIK3C2B, CHKA, SPX, ARPP19, BAD, CCDC92, WDR26,
ZNF91, PRKAR1B, PUM2, DENR, ZNF862, ELK4, ESS2, SIRT5, CCL5, FAM163A, ESRP2, AMIGO2, DSP, IGL, EVA1B, GP2, ALDH6A1, PSMC6, DNAH17, EHMT1, CTNND1, B3GAT1, QTMAN, GNG11, BIN1,
ATP2C1, BRF1, ESRRA, COL8A1, CIB2, ADGRB1, AKR1C1, AP1M2, HHEX, TNFRSF4, BRCA2, DPYD, SLC25A16, CCDC33, EGR4, RAB27A, FKBP1A

Set: CPC016 A549 6H-ici 192,605-10.0
